MCF7 UNC0631 10NM 24H
Homo sapiens, Enrichr library Sciplex Drug Perturbation Signatures 2025

Set type: genes differentially expressed after treatment with a drug or compound
Resource: https://jaspar.elixir.no/

Up-regulated or higher (498):
AAK1 AARS1 ABHD12 ABHD17C ACIN1 ACTN1 ACTN4 ADCY1 ADGRA3 ADGRV1 ADIPOR2 AEBP2 AFF1 AHCYL1 AHI1 AHNAK AKIRIN1 ALDH7A1 ALG8 ANAPC11 ANKRD28 ANP32A AOPEP AP4E1 APLP2
AREL1 ARF3 ARHGAP12 ARHGAP18 ARHGEF28 ARID2 ARID5B ARIH2 ARMC9 ARRB1 ARRDC1 ASAP1 ATP11C ATP1B1 ATP2A3 ATP5MJ ATP6V0B ATXN2 ATXN7 AURKA AURKAIP1 AUTS2 B2M B4GALT1 BABAM2
BAZ2A BCAP31 BCAS2 BCAS3 BPTF BRAF BRWD1 BUD23 C2CD3 CABLES1 CACNA1D CALCR CAMSAP2 CAPN9 CATSPERB CCDC47 CCN5 CCSER1 CCT5 CD63 CD9 CDC25C CDC37 CDK12 CDYL2
CEACAM6 CELF1 CELSR2 CEMIP2 CEP120 CEP350 CERS4 CERS6 CFDP1 CHD4 CHEK2 CHST12 CKAP4 CLDN3 CLIC4 CLIP1 CMIP COL4A5 COP1 COX5B COX6A1 CPA6 CPEB3 CRADD CRY1
CSTB CTNND2 CTSD CYB561 DCAF5 DCDC2 DDHD1 DERL1 DHCR7 DHTKD1 DHX29 DIS3L2 DLG5 DNAJC13 DNAJC3 DNMT1 DPP8 DRAM1 DTNBP1 EAPP EDA EEIG1 EIF2AK1 EIF4G3 EIF5
ELF3 ELOF1 ELOVL2 ELOVL6 ELP2 EMC4 EML4 EPB41L5 ERC2 ERMP1 ESYT2 ETF1 FAF2 FAM168A FANCM FBP1 FBXO21 FBXO34 FBXW11 FBXW7 FERMT2 FGF13 FNBP1 FUT8 FZR1
GATA3 GINM1 GLRA3 GMDS GNAS GNGT1 GOLM2 GPATCH2 GPBP1 GPR137C GPRC5A GPSM2 GREB1 GREB1L GRINA GSK3B H2AC6 H2BC8 HACD2 HADHB HDAC5 HDGF HECTD1 HECTD4 HECW2
HERC1 HOMER1 HOOK2 HS3ST3A1 HS6ST3 HSD17B10 IFI27 IFI6 INTS8 INVS IP6K2 IRAK1 ITFG1 ITGB5 ITPRID2 ITSN2 JMJD1C KDM3A KEAP1 KIAA0232 KIF20B KIF2A KLHL22 KLHL4 KMT2C
KPNA2 KPNA3 KPNA6 KRI1 KRT18 KRT19 KRT8 KRTAP11-1 KYNU LARP4 LATS2 LGALS3 LGALS3BP LIN52 LLGL2 LMBR1 LMX1B LOC112694756 LONP2 LONRF2 LPCAT3 LRCH3 LTBP1 LUC7L LURAP1L
MACROD2 MALRD1 MAN1B1 MAP2K2 MAP7 MAPK8IP3 MARVELD3 MBOAT1 MBOAT7 MDK MECOM MED13 METTL16 MGME1 MIA3 MICAL3 MINK1 MLEC MNAT1 MPP2 MRPL41 MRPS21 MSI2 MTCH2 MTDH
MTPN MYH14 MYH9 MYO16 MYO1E MYO9B NALF1 NAPG NBEA NBEAL1 NCAM2 NCOA2 NCOA3 NDUFB9 NECAB1 NELL2 NFAT5 NHERF1 NOLC1 NPEPPS NPR2 NQO1 NR3C1 NR4A2 NRG3
NSD2 OAZ1 OCIAD1 OSBPL8 PACS1 PALS1 PARD6B PBX1 PCMTD2 PCNX1 PCSK2 PCSK7 PDCD4 PDE8A PDPK1 PDZRN3 PEDS1 PER2 PEX14 PGP PHC3 PHTF1 PIAS1 PIGB PIK3C2A
PIP5K1A PKM PLEKHF2 PLXDC2 PMEPA1 POGZ POLR2A POLR2B POLR3C PPARA PPCDC PPDPF PPIB PPIP5K2 PPM1A PPM1D PPP1R13B PPP2R5C PPP3CA PPT1 PRDX1 PREX1 PRKCA PRKG1 PRNP
PRXL2A PSMC5 PSMD5 PTK2 PTPN12 PTPRA PTTG1IP QKI QRICH1 R3HDM1 RAB11FIP3 RAB7A RABEP1 RABGAP1 RAD21 RAD23B RALGAPA1 RALGAPB RAP1B RAPGEF1 RBL1 REEP3 RERE RGS6 RHOC
RHPN2 RINT1 RNF111 RNF24 RNF38 ROCK1 RPS6KB1 RSF1 SAE1 SAP30BP SCUBE2 SDC4 SEC61A1 SECISBP2L SENP6 SEPTIN6 SEPTIN7 SERPINA2 SETD1B SETD2 SETD5 SF3B2 SFXN2 SH3D19 SINHCAF
SIPA1L1 SLC1A5 SLC25A25 SLC38A1 SLC39A6 SLC4A2 SLC52A2 SLC6A6 SLC9A1 SLTM SMARCC1 SMC6 SMIM14 SMYD3 SNTB2 SNX27 SOS2 SPAG9 SPAST SPATS2 SPG11 SPIDR SPINT2 SPNS1 SPPL2A
SPTSSB SREK1 SRGAP1 SRP54 SRPK1 SRPK2 ST3GAL1 STARD10 STARD13 STAT3 STC2 STK24 STRN3 SULF2 SUMF1 SUPT3H SURF1 TAF15 TALDO1 TBL2 TCF25 TEX264 TFF1 THSD4 TIMP3
TMC4 TMCC1 TMED10 TMEM161B TMEM165 TMEM87A TMTC3 TNRC18 TOM1L2 TPD52L1 TPM4 TPST1 TRERF1 TRIM24 TRIM37 TRIM56 TRIO TRIQK TSC22D2 TSGA10 TSPAN12 TTLL10 TUBD1 TXNDC16 UBAC2
UBE2E1 UBE2G2 UBE2H UBE3D UBL4A UBP1 UBR2 UBR4 UGDH UIMC1 USP15 USP32 USP34 USP54 USP8 VAV3 VCL VGLL4 VMP1 VPS26C VRK1 VTI1A VWA8 WAC WDHD1
WDR20 WNK1 WWOX WWP1 XRRA1 YME1L1 YWHAZ YY1 ZBTB10 ZBTB2 ZBTB5 ZCCHC8 ZDHHC24 ZFR ZKSCAN1 ZMYM2 ZMYM4 ZMYND8 ZNF518A ZNF609 ZNF652 ZNFX1 ZSWIM5

Down-regulated or lower (499):
RPL6, PPM1H, SELENOI, H3-3B, RPL37A, ASH1L, SRSF4, PLXNA4, CREBZF, ZNF638, TIAM1, PABPC1, SETX, GLI3, HMGB1, EIF4G1, TUFM, RPS21, PCNX2, LMTK2, LRRFIP1, RPS12, UBA52, ARB2A, SERINC1,
ENO1, ERBB4, CENPP, DGKH, RACK1, HEATR6, RPS6, TPR, TM9SF4, PKN2, KMT2E, AGO2, NHP2, CARM1, MRTFA, TRRAP, CNKSR3, SCAMP1, TIAL1, ITGB4, ALMS1, CANX, MAPT, EBAG9, SLX4IP,
NANS, CHCHD3, EPRS1, RAB3GAP2, SCAPER, MAP4K4, RPL13A, NPM1, PAPSS2, TRIM25, ZFYVE1, GABPB2, RHOBTB3, CACNG4, KLF3, NOTCH2, COX19, ZNF780B, COG5, RPL29, RPS14, FREM2, RPS7, SHLD2, IRS1,
HSP90AB1, GGA2, RPL18, ATXN1, RPS25, PARP1, ATP9A, BMP7, BRK1, SLC27A1, CALM2, FER, HDLBP, THOC7, DTNA, NFIB, PRRC2B, RHOA, CNOT4, YES1, RBM39, FBXO42, HLCS, ZNF83, CLASP2,
ACTG1, TMEM178B, DPP9, PROC, MTR, ROBO1, CLU, ERGIC1, GTF3C2, KRIT1, XYLT1, RFWD3, HMGN1, NFX1, DNMBP, RPL28, KAT6B, EDRF1, BRD2, SYNE2, ADNP, SERINC5, RYK, ANKRD11, OGDH,
EDF1, RPLP1, HIP1, GRB2, TIAM2, PHACTR4, RNGTT, FANCI, RAB31, PIK3R1, MYO1B, STXBP5, IMMP2L, SRGAP2, VOPP1, NOP58, GNPDA1, UGGT1, MFSD8, CCND1, CCDC170, AK1, OS9, RPLP0, SLC4A7,
NME1, SFTPA2, CLSTN2, INPP4B, TENM3, GNAQ, ZNF791, RAB11FIP1, RPS17, ACTR2, UBA2, ESYT1, RBM12B, HLTF, KMT2A, ZSWIM6, CCDC125, NR2F2, XPO1, LDHA, PXDN, LYPD6, UCP2, CDK6, CDC42BPB,
SH3BGRL, RBL2, LCOR, MYCBP2, WIPF2, USP14, MYL6, FOXK1, NRCAM, CA4, PRKCSH, MRPL13, CASZ1, UBTF, PLEKHA5, RANBP9, SEMA3C, TLK2, UBB, OSBPL9, SYCP2, RPL15, RPSA, RPL4, PDIA4,
CDK19, ATP1A4, SRRM2, CIZ1, VAMP8, RCL1, MACF1, MECP2, TCF7L2, DST, TUBB6, RGS3, UPF2, PIGU, NAA35, EIF4G2, EXOC6, RPS2, RPL36, DSCAM, SLMAP, MAST4, CSDE1, PACSIN2, RPL10A,
CSAD, DIAPH2, ANAPC16, EXT1, ADGRG6, WASHC5, RPS15A, EIF4A1, RPL18A, RPL12, FAM168B, ANK3, RPL11, EMCN, LMNA, TKT, VAPB, SPTBN2, TAOK3, AP1M2, NINL, BCAS1, AGR2, FNDC3A, WWTR1,
FBXO11, ARID4B, RAB22A, RPRD2, RPL36A, NIPAL2, DOCK7, THADA, ATG7, RERG, TLN2, ACSL3, RRBP1, LAMP2, SPTLC2, KDM4B, PRKDC, NSRP1, RPS3, ELAVL1, CBR4, PCNT, RPS11, OGA, INTS2,
USP3, RPL26, SHANK2, HMCN1, TGOLN2, DTNB, F11R, CADM1, LRP10, MSH2, SIDT1, ILF3, PTPRE, DSPP, IGF1R, PRLR, SYTL2, RPS24, LRP1B, PCSK6, GAPDH, ARID1B, HNRNPUL1, RORA, MKI67,
DOCK5, CHML, R3HDM2, CHD6, PTEN, GALNS, TBC1D5, RPS4X, TRPS1, BRCA1, PFN1, GFRA1, CYRIB, DCAF7, TTC28, EXOC4, GCC2, SPPL3, CEP15, CHD9, CHLSN, NRIP1, HIPK2, INSR, EID1,
ZC3H4, NAALADL2, DAAM1, SUMO2, SLC24A3, XPO5, CD81, MAP3K20, HIF1A, PIP4K2A, RAB14, SGMS1, HSPD1, CAPZB, FOXO3, ABR, APBB2, NCKAP5, BCL2L1, GPATCH8, RDX, DNAJC1, RPL30, NAV1, RC3H1,
AGAP1, SH3BP5, SMURF1, RANBP17, RPS18, PTPRG, GARNL3, TPT1, NUP160, FLNA, GSTK1, CALCOCO2, DHDDS, AKAP10, ST8SIA4, UBXN7, PSMD12, VPS13B, PUS7, RHOD, RPL7, IPO9, IGFBP5, PLOD3, GTF2I,
FOXP1, RNASE12, SLC7A2, RPS19, SLC39A11, NUCKS1, WWC1, TMEM164, PARD3, KIAA1671, RABGAP1L, TMSB4X, BSG, RTN4RL1, TRPM7, SGCG, POTEF, TNRC6C, KRT80, STAT1, APPBP2, PCMT1, RPS8, LDOC1, SERBP1,
FBXL18, TP53, PCDH7, ERC1, TPM3, GRHL2, ATF7IP, RPL39, EEF2K, PHACTR2, GSE1, PTPN11, NOS1AP, RPS16, ARL15, TANC2, NEDD4, RAB28, EEF1D, NCOR1, GID8, PPME1, MBNL1, CRTC3, RPL32,
ZBTB7A, SCFD1, BCL2, RPS29, PKP4, RPS15, RABL6, FMN1, E2F3, TJP1, CALR, CNNM2, LARGE1, MBTD1, GLYR1, HELZ2, ECE1, RPL35A, RPL34, YWHAE, RPL35, CRACD, RPL37, ABHD2, JARID2,
ANLN, CSE1L, NVL, FAF1, TBL1XR1, MRPL20, ATAD2, ALG5, TMSB10, TOP6BL, LPCAT1, EEF1B2, NDUFS4, ZFYVE21, AP1G1, TULP4, MCCC2, ASXL2, MAPK1, NUP88, AKAP13, ATP5F1E, UBE2D3, MYADM, RPS6KA5,
IGSF3, ARHGDIA, PIK3CA, CHD8, PLCB1, NRP1, GATAD2A, TOMM20, MAP4K3, CYP1B1, HIVEP1, RPL7A, EFNA5, REST, CDC73, NTN1, EPHB4, TRIP11, EYA2, ABCA5, GTF3C4, MB21D2, XRCC1, MCU
